Organism: Homo sapiens
Source: Enrichr library HDSigDB Human 2021
Set type: gene signatures collected for Huntington's disease research
Resource: https://www.hdinhd.org/

Genes (596):
LIN7C, CDYL, ERC2, IL1RAPL1, DDX46, CPEB2, ITGB8, KLHL24, SERPINA3, CHPT1, GCA, CIDEA, BTBD8, OXTR, CHM, DHX36, MAP9, CSNK1G3, SUCO, CYBB, NHLH2, DOCK3, UVSSA, SYNPR, CCDC112,
PYHIN1, GUF1, JAZF1, ARHGEF40, PLXNA2, RASA4B, PRRG3, AGPS, UBR3, SH3GLB1, TDRD6, CETN3, ZFTA, FIG4, FAT4, PDE3A, ATAD5, SLITRK2, TMEM131L, GPRASP1, DENND1A, NRXN1, PSME1, MDGA1, FCHSD2,
RBM26, HIF1A, SPATA13, ARMC8, SORCS1, CELF2, PLK2, NGFR, ANKRD6, ZGRF1, ATP2B1, INKA2, TRIM24, AGO1, TOX3, MBD5, SLC9A9, OTX2, PELI1, TENM2, COL19A1, RGS9, TRO, DCLK2, FAM135A,
KCNAB1, TMEM144, S100PBP, FREM1, RAD21, DCAF12L2, MB21D2, RRAS2, NCAM2, AKAP12, NALCN, ADGRB3, CALB2, EPM2A, INPP4B, SYNJ2, PCDHB11, NUCB2, NECAB1, ZNF711, CNTRL, GDAP1, CLMP, NOL4, PDPN,
AGL, TBC1D15, FANCM, PLOD2, LRP1B, REL, EXOC1, EPHA8, FXYD6, PTBP3, NUCLEOLIN, LPCAT1, IQSEC2, PHF14, ITGAV, GNG4, CUL4A, COL12A1, ERICH3, ZNF462, PURB, MYT1L, TGFBR3, ZMYM2, UTRN,
PHF3, DCAF12L1, RASSF5, POLR2A, ASXL2, RTL9, PPP1R14C, NLGN1, TTC28, NSG2, CDKL2, MCM9, UBE3A, EFHC1, PROM1, PHACTR1, IGSF10, LGR4, WDR19, SDC2, COL17A1, PLA2G4E, SUN1, RAPGEF1, KCNA3,
CYB5B, NUP160, VMA21, SFRP4, SLC16A14, DCK, RUNDC3B, RNMT, MBTD1, SLC35F4, RAB36, SFXN1, IWS1, PPFIA2, ABCA1, HOOK1, MMS22L, THOC2, SYNCRIP, UBXN7, SPOPL, PPIG, CERT1, MAML3, KIAA0586,
CCNJL, ERN1, PLEKHA1, DNAH10, DOCK7, CORO7, GALNT11, FLRT3, MAPRE1, AKAP17A, GLIS2, RAP1GAP2, SEMA5A, ADAMTS6, HSD17B7, EPC2, CC2D2A, NHSL3, SS18L1, DPP10, AFAP1, KCNQ5, GPALPP1, IQGAP2, SMOC1,
ZSCAN18, ERAP1, PTPRN2, MCTP1, PPP4R2, SMOC2, GPRIN3, MYT1, SMC3, ALOX15B, TMX4, NECTIN3, GABRG2, DOCK2, BRINP3, RHOF, RABGAP1L, YPEL1, TRIM33, PCDHB5, LARGE2, RPS6KB1, UNC13C, HELB, CEP70,
GPM6A, USP11, MNDA, MPPED2, CDYL2, PRR15, COL6A6, TCF4, ABCA5, CD46, KCND3, PBRM1, ARMCX5-GPRASP2, KIDINS220, MAP3K2, DOCK11, ARHGAP18, BCLAF1, IGFBP4, ZBTB25, ERLEC1, MMP16, ZMPSTE24, TPBG, NAV3,
PTPN3, SPATA18, ARID4B, PREX2, PGM2L1, CDH15, ROBO1, MPEG1, RBM3, TRPM7, IL17RD, CA13, ALCAM, YWHAB, SYT4, ANO3, CLEC7A, ANGPT1, BLM, INTS6, RRBP1, FSTL5, SLCO1A2, OXR1, GPR176,
FHOD3, DGAT2, RC3H1, SMURF1, ZFP92, TCAF1, SNCA, ME3, FAT1, ADAMTS18, ABCD2, ATRX, PARD6G, HOMEZ, CADM2, PFKFB2, PRR35, PROSER2, CADPS2, TRIP4, ZNF521, OSBPL9, PTPRC, CIP2A, PCDH11X,
PLXDC2, AK7, SPAST, HSPA13, CSRNP3, RASSF8, EPB41L4B, NOL4L, PELI2, ARMCX4, GPR22, SENP7, SEMA3E, NYAP2, CUL5, TFDP2, EYA4, CASK, RIMS2, SLC6A15, TCEAL8, CD2AP, TRHDE, NUP210, MAP3K7,
SLC44A5, TIMP2, NSF, RASA4, HPCAL4, SKIL, EIF2AK4, KCNB2, NCALD, WDR6, KDM5A, ISOC1, STK3, CHRFAM7A, GNG2, PLAA, ACO1, ZC3H13, ATP6V1A, LRRTM2, ZFPM2, RNF38, DACH2, ANO5, SCAI,
RIN2, MAB21L2, RELCH, CLCN3, CSMD3, SPATA31F3, FMR1, ABLIM3, THSD4, KLHL12, BRPF3, FBXL17, SLC4A7, TBC1D16, FAM117B, NRIP1, B3GAT2, ZNF318, PLPPR4, DISP2, BBX, TOP2B, PCDH11Y, KLHDC10, APH1B,
FOXJ3, SPON1, PDZRN4, SLK, TTC14, COL25A1, BMP5, TUNAR, LSAMP, CNTN1, DIAPH2, LPL, ALG6, CHD3, STAM, ANKRD44, POLE, RND3, CNOT12, ARMCX1, KAT6B, CORO2A, CRMP1, MGAT4A, GTF2IRD1,
LSS, SLC13A5, CARF, LCORL, PARP12, BRCA2, ZFX, RSF1, BCORL1, USP25, SORD, RGS17, SLITRK3, PARVA, LRTM2, FNDC3A, TIGD2, MAN2A1, TNFRSF11B, FBXO10, COPG2, BAZ2B, TRMT9B, DYNC1I1, PDE3B,
NXN, IDS, AFF1, FGF14, FXYD6P3, AACS, CACNA1D, SLITRK4, RIMS3, DLG1, TLE4, ATF7IP, SOX4, XRN1, SERINC1, TNIK, ZNF644, MUC15, NFIB, FAM13A, ARK2C, GRIK2, POFUT3, TBCEL, NECTIN1,
FNIP1, PCDHB12, BAHCC1, OGFRL1, DTX4, ABCB10, PALD1, LDLR, CDKL1, HS6ST2, NKD1, CGN, ARSB, PDE1B, PNPLA8, SATB1, ITGA4, KCTD8, LCP1, PAX6, TNFRSF19, MAGI2, ADD1, AOX1, LHFPL2,
ATE1, CDHR3, CDH8, CDC14C, CWF19L2, E2F3, CAPN5, DCAF7, GPR155, CYB5R2, CTDSPL2, ESF1, PPL, SEMA3A, GPR85, AVL9, ADCYAP1R1, TENT4B, DSEL, CHIC1, MIR9-2HG, TP53I11, FOXN2, CDC14B, ZNRF2,
SYNDIG1L, SERTAD2, NUCKS1, ADGRB2, PCDH15, FEM1A, GRIA2, SLC7A8, TET2, EXOC2, SERPING1, CNTNAP2, TMEM170B, PANK3, WDR43, AHI1, SP3, UTP15, TNC, HOOK2, PRKAB2, PARN, MARCKS, LRRC4C, PCNX1,
EBF1, HHIP, EML6, PNMA3, CFLAR, PMS1, PARP11, FAM163B, LRIG2, CNTLN, GPR158, WDR33, ERBB4, ZIC3, GPRASP2, CHRNA7, RNASEH2B, NOVA2, RNF217, CSPG5, ST18, SYN2, TAPT1, GALNTL6, PRKAA2,
ELOVL2, USP6NL, HECA, ULK2, MAGEE1, PCDH10, SLC39A6, GPRIN1, RPS6KA5, ARMCX2, GLMN, ZNF333, ZFHX4, PIK3CD, SCRN1, ITGAX, DNAH1, CAPZA2, MAP3K9, CUL4B, CECR2, CACNA2D4, CACNA2D1, NEXMIF, PLCXD2,
UGGT2, PHLDB2, CHD4, ANKRD50, VPS50, MBTPS2, NAPB, RADIL, RNF103, TMEM132E, ZNF136, AKAP17BP, ICA1L, SYT1, ITPR2, PURA, ZIC5, RASGEF1A, SOBP, FAM184B, SLC2A9

Gene list: Up-regulated Genes In Cerebellum Of 10 Mon HD Q140 Mice Vs Q20 GSE78270
Study: GSE78270
